Organism: Homo sapiens
Source: Enrichr library Sciplex Drug Perturbation Signatures 2025
Set type: genes differentially expressed after treatment with a drug or compound
Resource: https://jaspar.elixir.no/

Up-regulated or higher (499):
ABL1, ACADVL, ACAP2, ACBD3, ACOX1, ACSL4, ACTG1, ACTN4, ACVR1, ADAMTS14, ADARB1, ADGRL1, ADGRV1, AFG2A, AHCYL1, AHCYL2, AHI1, AKR1B10, ALDH1A1, AMFR, ANKRD12, ANKS6, ANXA2, AQR, ARFGEF1,
ARHGAP11B, ARHGEF12, ARID2, ARL15, ARL6IP6, ARPC2, ARPP19, ASAP1, ASH1L, ASH2L, ATAD2, ATAD2B, ATG5, ATM, ATP11B, ATRX, AUH, B3GALNT2, BACH2, BAZ1A, BCAP31, BCAT2, BCL7A, BDP1, BET1L,
BLTP2, BMP2K, BPTF, BRD7, BRWD1, BTBD7, BTBD9, BTNL9, CA12, CADM2, CALM1, CAND1, CASP2, CASS4, CCDC138, CCDC14, CCDC6, CCNC, CCNL2, CCT4, CCT6A, CD2AP, CD44, CD59, CDC42BPA,
CDC73, CDK19, CDK5RAP2, CDKAL1, CENPP, CHAF1A, CHCHD2, CHD9, CHID1, CHML, CHPT1, CHST11, CLIC1, CMSS1, CNNM2, CNOT10, CNOT4, CNTNAP2, COPA, COPB2, CRK, CTCF, CUX1, CWF19L2, CYRIB,
DAGLB, DDX1, DDX6, DENND1A, DLG5, DNAH14, DNAJC1, DOCK2, DPY19L4, DST, DYM, E2F3, ECE1, ECI1, EGFL7, EHBP1, EIF2A, EIF2AK2, EIF3B, EIF3G, EIF3I, EIF3K, ELP2, EMSY, ENTPD5,
EP300, EPAS1, EPB41, ERC1, EXOC4, EXOC6, EZR, F8, FAF1, FAM184A, FAM219A, FANCC, FANCL, FAT1, FDPS, FER, FGF13, FNDC3A, FNDC3B, FOXO3, G3BP2, GAB2, GABRE, GABRG3, GALNT10,
GALNT2, GEN1, GINS4, GMNN, GMPR, GNGT1, GNPTAB, GOLPH3, GOPC, GPC5, GSE1, GSK3B, GTF2B, H2AC6, H2BC15, HBG2, HDAC8, HDHD3, HIBCH, HIP1, HMGCS1, HNRNPR, HS2ST1, HSP90AA1, HUWE1,
IGF2BP1, IGF2R, IMMP2L, INTS13, INTS4, INTS7, INTS9, IQGAP2, ITPK1, ITPR1, JMJD1C, KARS1, KCNQ5, KDELR1, KDM5C, KDM7A, KIDINS220, KIF18B, KIF4A, KIF5B, KMT2E, L2HGDH, LATS1, LDLRAD3, LEPROTL1,
LIMS1, LMAN1, LMNA, LPP, LRIF1, LSG1, LTBP1, LYRM4, MACC1, MACF1, MACROH2A1, MAML2, MAN1A1, MAP3K20, MAP4K3, MARCHF6, MARF1, MAST4, MBD5, MBTD1, MDK, MECOM, MED13L, MEF2A, METAP2,
METTL15, MIA3, MLXIP, MOB3B, MPHOSPH9, MRPL48, MRTO4, MSH2, MSMO1, MTA3, MTCL1, MTHFR, MTIF2, MTUS1, MYO1D, MYO1E, NAA15, NAPEPLD, NCAPG2, NCOA6, NDUFS1, NDUFV3, NEB, NF1, NFATC3,
NFIA, NLK, NLN, NMU, NRDC, NT5C3A, NUDT3, NUP153, NUP214, OGFOD1, OLA1, OPA3, P2RX1, PA2G4, PACSIN2, PBX1, PCDHB16, PCNT, PDE10A, PDE4D, PEBP1, PEX3, PHC3, PHF12, PHF19,
PHF3, PHGDH, PHKA2, PITPNA, PKP4, PLCL1, PLEKHB2, PNISR, POFUT3, POLH, POLK, POLR2A, POM121, PPFIA1, PPHLN1, PPIL4, PPME1, PPP1R10, PPP1R12A, PPP3CA, PRAME, PRKCA, PRKCB, PRKDC, PRKN,
PRKRIP1, PRKX, PSMA2, PSMC6, PSPC1, PSTPIP2, PTBP3, PTDSS1, PTGES2, PTPN4, PTPRC, QRICH1, RAB10, RAB3GAP1, RAD23A, RAD51B, RANBP2, RANBP9, RAP1A, RASA2, RBBP5, RBFOX2, RBM20, RBM33, RBM4,
RBM5, RCOR1, REEP5, REL, RELCH, RFESD, RFX7, RHAG, RHD, RHOH, RILPL1, RINT1, RIOK3, RIPK1, RNF111, RNF145, RNF216, RNF24, RNGTT, RORA, RPAP2, RPLP1, RPN1, RPRD2, RPS14,
RPS6, RPTOR, RREB1, RRM2, RRP36, RSF1, RSRC1, RSRP1, RTTN, RUNX1, RYBP, SACM1L, SASH1, SCD, SCFD1, SCFD2, SCMH1, SDCCAG8, SDHB, SEC16A, SEC63, SENP6, SERPINA2, SERPINB9, SERTAD2,
SF3B2, SF3B3, SFMBT2, SH3KBP1, SIN3A, SIPA1L3, SKA2, SLC17A5, SLC19A1, SLC23A1, SLC25A37, SLC2A3, SLC39A11, SLC40A1, SLC5A3, SLC6A4, SMC4, SMURF2, SNRNP200, SPIDR, SPPL2B, SPRED1, SPRED2, SPTA1, SQSTM1,
SRP72, SRPK2, SRRM1, SSH2, SSR2, SSRP1, ST3GAL2, ST6GALNAC1, ST7L, ST8SIA6, STAG2, STEAP1B, STRBP, STXBP5, SUSD6, SYAP1, SYNJ1, SYNRG, TADA2A, TAF15, TARBP1, TBC1D22A, TBC1D5, TBCA, TCERG1,
TCF7L2, TDG, TEX15, TFPI, THADA, THOC2, THRB, TMCO1, TMEM164, TMEM168, TMEM242, TNNT1, TNRC6C, TOM1L2, TOR1AIP1, TPM3, TRAP1, TRIM16, TRIM27, TRRAP, TTBK2, TTC17, TTC3, TUBGCP3, TUSC3,
TUT4, TWSG1, TXNDC12, TXNRD1, TYW1, UBAC1, UBAC2, UBE2E3, UBQLN1, UBXN2A, UBXN7, UNK, URM1, USO1, USP14, USP37, USP39, USP6NL, VDAC1, VIM, VPS13B, VPS54, VPS8, VWDE, WDR4,
WDR62, WWOX, WWP2, XKR3, XPO1, XPO5, XRCC5, XRRA1, YY1AP1, ZBTB20, ZBTB37, ZBTB38, ZCCHC17, ZFAT, ZFPM2, ZFR, ZMYND8, ZNF106, ZNF121, ZNF251, ZNF274, ZNF7, ZNF721, ZSCAN5A

Down-regulated or lower (499):
RRBP1, PELI1, FUT8, ALG5, KDM2B, TNFAIP8, POGZ, SLC35F2, TTC19, GCC2, CPEB1, RPS6KC1, ARRB1, ZNF804A, SEC31A, KIAA0319L, CLIC4, PDSS2, HIRA, LDLR, ADD1, ATP5F1C, GPHRA, UBE2J2, PTPRB,
NFAT5, PHF21A, RESF1, CTNNA1, VPS13C, TKT, TAOK1, KLHL22, GLE1, MUSK, KIAA1958, TFCP2, POLE, HSPB1, GOLPH3L, KHDRBS1, NPEPPS, SCAI, TANGO2, CLIP1, ATXN2, CBX5, LPIN1, RNASE3, SCARB1,
FNBP4, AKIRIN1, ZBTB35, MRTFA, UBE2H, PRPF3, SLC20A2, LIN28B, CDK6, AFF1, EXOSC10, IL13RA1, VARS1, COG5, PLCD1, CDR2, VPS13D, RAB27A, CCDC57, ZNF280D, MAP3K3, CLOCK, IQCB1, MIER1, SNRPB,
RPLP2, NACC1, LARP4, ELAPOR2, ANK3, TANC2, PROC, POFUT1, COMT, CD81, YES1, RNPS1, TOP1, EWSR1, RALGAPA1, CCNY, ATP2A3, RPS5, CUL1, GNAS, SMARCA4, DMD, PARD6B, ELOVL6, CENPF,
MKLN1, MTDH, MADD, ADGRB3, DIAPH1, LUZP1, PTPN12, AP3B1, TXNDC11, HNRNPA3, CAPZB, ALDH1A2, RPL15, HIPK3, MTG2, NDC1, GOLGA4, RPLP0, PRRC2B, TMEM41B, CTBP2, TIMM23, CDK5RAP1, NQO2, SULF2,
NUDC, N4BP2L2, ZSWIM8, RAB5A, GNPDA1, RAPGEF2, DDX46, TIAM2, KRT8, ATP1B3, GRAP2, ATP2C1, PUM1, LRCH3, MDM4, CSNK2A2, CRKL, EIF3M, POC5, PHB1, ZFPM1, VAPA, SLC38A1, PARD3, UVRAG,
SIK3, KDM3B, AFF4, GMEB1, MBNL1, ARID1A, RNF4, UBP1, TRPC4AP, RFWD3, PCM1, SORCS1, RANBP1, RNF217, PDIA6, NR6A1, PCSK6, PI4KA, RAD23B, CLASP2, RPL38, EP400, WRN, IMMP1L, MAPRE2,
TMEM116, RTN4, ZNF609, NVL, KNOP1, PHF20, XPR1, SEL1L3, NAP1L1, JAK1, PMS1, SLC16A1, CA8, POLE2, ARIH1, PAXBP1, NLRP1, HADHA, PDCD11, SKAP2, MRPS25, EIF3H, ELOVL5, YWHAE, CLTA,
NSUN4, MTPN, GMDS, PPP6R2, LYN, MTCH2, AGO3, GOT2, CPED1, CBFA2T3, SMAP2, ATAD3A, LOC112694756, RICTOR, NDUFB7, PDS5A, POM121C, FAM117B, RPL30, MED15, FRYL, MORF4L2, EPG5, SSBP2, APLP2,
EIF4G1, TBL1X, CARD11, NSMCE2, AMBRA1, PDIA4, KDM1B, KRIT1, MARCHF7, KPNB1, GLO1, DSCAM, SRMS, FNIP2, MYL6, AIG1, ZFAND3, GNB1, TAX1BP1, LIN9, RPRD1A, PRELID2, DLG1, RPS6KA5, SUZ12,
GYPE, CABIN1, ETF1, CDC14A, DYNC1H1, FOSL1, PSMA5, TUBA1B, BRAT1, MRPS27, UBE2L3, PRRC2C, WWC2, DIAPH3, ST13, RMDN3, ANO10, SRSF4, EIF4E, H2AZ2, PPM1E, AHNAK, TNIK, DSCC1, UBE3C,
ZNF160, RC3H1, MKNK1, MAPK8IP3, MYBL2, PRR12, SCAF11, KDM6A, LSM14A, ZFC3H1, NOL9, GLUL, UBA2, MAP4, DLGAP5, P4HA1, TRIM38, FBXO11, DDI2, CALU, LDHA, RCSD1, TASOR2, TMEM43, ADIPOR2,
PTPN7, NCOA3, TAC4, MZT2B, HERC1, TBC1D23, TBCD, FHIT, HNRNPC, AP2B1, AVL9, RLF, RERE, JARID2, EYA3, SSBP3, HSP90B1, MACROD1, MCU, NEDD4, RAP1GDS1, UCK2, HSP90AB1, VASP, TMEM245,
DEPDC5, PCSK7, TMEM120B, NBEAL1, ZFYVE9, ACACA, SPG11, CDYL, MGAT5, DIS3L2, BNIP3L, MCPH1, ZNF148, CLASRP, SLTM, P3H1, SSR1, ARFGEF2, ERCC3, HDLBP, RPL27A, NSD1, FBXW7, GAPDH, NUFIP2,
RPS18, SOS2, RHBDD1, ATG7, KATNBL1, NOL4L, PLIN4, RNASET2, STIM1, RBPJ, ANKRD28, ENPP3, SMYD3, ARID3A, TFDP2, NCKAP1, WDR45B, SUCO, SNX25, GFOD2, TRIM24, KDM2A, PSMA1, PPIB, PKN2,
ERBIN, UXT, RAB31, PHKB, HIVEP1, GLS2, CAPRIN1, PIKFYVE, PPP1R9B, EIPR1, SMC1A, SOX6, ABHD5, PSME4, ZNF318, PGM3, UBE4B, HEATR1, SFXN5, RAB11A, ARHGAP12, RAD9A, PLD3, TMEM131L, LARP1,
YWHAZ, RPL11, YARS1, USP48, EVL, PPA2, SMG6, WNK1, MAP4K4, NRAS, FASTKD1, OGT, SEC13, RPL28, GAPVD1, FAM193A, UBE2D2, FLNA, TPX2, HSCB, UTP20, MTREX, AGPAT5, NR2C2, UBE2D3,
VKORC1L1, BIRC6, MBTPS1, HMBOX1, PKD1, ARHGAP21, TRPS1, USP32, GATA3, RACK1, SLAIN2, GABPB1, RAP1B, MKI67, SLC27A5, ZNF430, FLNC, ADGRE5, GON4L, SLC6A6, CRLF3, UBR1, PDZD8, CCNF, DCAF6,
ADAMTS3, IRF2BP2, MOB1B, PACS1, TMOD3, NPRL3, ARID1B, STXBP4, MYDGF, PHACTR4, TMEM131, RTN3, PTK2, CEP350, TGFBR3, TAOK3, TRAK1, DCHS2, ASCC3, SMG1, UROD, PPM1F, FBXL13, EPRS1, ZNF431,
USP24, EZH1, CEP85L, ETV6, CHCHD3, PNKP, TNKS, UBA6, FLOT2, SLC25A21, INPP5B, VCL, MAP2K5, CD58, NCOA2, CCSER2, PICALM, SMC6, FAM117A, COP1, RPL12, SLA2, GART, FAM168A

Gene list: K562 IVOSIDENIB 10NM 24H
